Organism: Homo sapiens
Source: Harmonizome dataset LINCS L1000 CMAP CRISPR Knockout Consensus Signatures
Set type: gene perturbation
Association: gene-gene associations by differential expression of gene A following perturbation of gene B
Measurement: gene expression by L1000 assay

Increased expression (250):
RGCC CXCL8 ISG20 SLPI LXN XIC SPRR3 ATF3 ID3 ALDH1A1 GPRC5A TNFAIP3 ANXA1 ABLIM1 SERPINB1 MAP7 ITGA6 CEMIP SERPINA1 SERPINB5 SERPINA3 IFI27 TM4SF1 WFDC2 LMO2
CRK SLC2A5 ADD3 F3 AKR1B10 DNAJB9 CIAO3 CLEC2B VAMP8 GNAS HSPA1A CDKN1A LCN2 OXA1L HERPUD1 CEACAM5 TNFSF10 YPEL5 S100A10 EDN3 CCN2 FN1 MTUS1 IKBKE NDFIP1
C3 GLIPR1 F2RL1 DSG3 SRPX2 S100P KRT13 IL6ST MSX1 PCSK1 DUOX2 GPX2 CEACAM6 AGT TPD52L1 RBM34 SNAP25 IFI16 IFNGR1 MAP2K6 TGFBR2 SLC7A11 SLC35G2 CLCA4 RARRES1
FABP7 DHRS2 TSPAN1 PIK3IP1 SLC2A3 COX4I1 SEL1L3 RNASET2 FABP4 MGP LAMC2 TRAM1 CHAC1 SCRG1 ANXA3 DKK1 ARHGEF3 AKR1C2 BTG3 PI3 TMEM243 CXADR SAT1 BAALC CRYAB
POLR2D NR4A2 CALCRL CNOT4 ID1 PMAIP1 S100A2 SERPINB9 MAL TRIM22 CD55 RHOB FHL1 GPA33 ADAM28 KLF6 ELF1 CTSB LGALS13 MPZL2 EMP1 FXYD5 HEY1 ELL2 MAP1LC3B
ARMCX3 RNFT1 TP53I3 GABRP TPM4 MPO TCN1 PLA2G2A S100A7 NEBL HSPD1 SPON1 NRCAM TENT5A MALL TMPRSS4 FABP5 RAB1A MCL1 KRT17 KHDRBS3 S100A8 INHBA CNTN1 MMP7
ANXA2P2 MRPS33 PDE4B GASK1B TCIM ZNF277 HIGD1A ATP5F1C NFKBIA PLIN3 MBD2 CHGB EFNA1 SGK1 CHMP2B ACKR3 KRT6A LIMS1 PMEPA1 OAS1 TSPAN31 GALNT12 HSPB8 STMN2 SCARB2
CCL14 S100A9 ADAM10 MEG3 PIGP CTSS PITX1 DDIT3 KLF2 OPHN1 NCK1 CFI KLK10 UBE2B ERP44 EIF5 CD200 CLU YAF2 BMP7 TMEM47 REEP5 GRK5 DUSP1 NMRK1
HEBP2 RGS10 MYO1C CCNC GSTK1 NAPG CHMP1B CSTA YIPF5 MRPL18 PERP VSNL1 AGPS SSBP1 DAZAP2 ODAM FDX1 FGFBP1 KRCC1 KLF9 NPM1 ARPC3 ATP1B3 CPE HHEX
COQ10B CYP1A1 MYOF TNNC1 RNF128 GBP2 MMP10 SLC6A14 GNA13 UQCRC2 ABCG2 AP1S1 PPA1 ETHE1 GIMAP4 MOB4 RMND1 CD14 NOX1 PTHLH ATP10B STX12 STOM GLUL SERINC1

Decreased expression (247):
RPS4Y1, TSPAN4, AKR7A2, SPRED2, MLPH, DEGS1, SSBP2, EIF1AY, MYBL1, KDM5D, SCUBE2, RXRA, KANK2, CD320, AKR7A3, TRIB2, DDAH1, ADO, POLR2L, ANPEP, VCAM1, AGRN, DHCR24, TM7SF2, PFKL,
ABCC4, RAPSN, FASN, PDGFRA, CCNF, CCL5, SLC6A8, EIF3B, IGFBP2, NFATC3, PLCB3, RNF144A, GATA3, WT1, LPCAT1, CXCL12, RAB38, C2CD2, APMAP, ACSL1, SLC3A1, BCHE, KAT2B, DVL1, CLGN,
CROCCP2, NR2F1, GRAMD4, TYRP1, LMNB2, XCL1, MACROD1, LOXL1, FADS1, PDGFC, FEN1, PMEL, TMEM158, MEIS2, LY6E, SKIC2, DCT, SIDT2, INTS1, LRIG1, NVL, TMSB15A, CDC42EP3, CCL19, LAMP5,
NXN, JAG2, PRKDC, PLA1A, ARHGAP29, KAZN, NELFB, PLXNB2, SLC7A1, SLC7A8, TXLNA, COL6A2, KCNN2, ACADVL, TEX30, MOK, EMP3, SEMA4C, LGR4, P4HB, CTBP2, SHOX2, EML3, S100A4, GSE1,
C1orf115, SFRP1, LTBP2, MAD1L1, BCAT2, PRRC2A, FGFR1, TPSAB1, CBS, YKT6, SLC37A4, TNFRSF14, NOTCH2, ZNF217, FBP1, RERE, ARG1, ABCA2, KIF18B, PLXNA1, TMEM106C, DSC1, PFN2, HOXC10, FOXM1,
ATG4B, POLD2, TTC38, VARS1, CIT, PTGER3, AP2A2, CCN3, VKORC1, TOX3, WDR13, ENO2, SRPX, ZCCHC24, DPP4, NUMA1, PER3, BMI1, NAV2, DAPK1, EHMT2, SDC3, ENTR1, SLC25A1, SLIT2,
SERPINE2, UBR4, SLC4A2, DMXL2, SLC25A11, PNKP, PFKM, CCL13, OTUD3, TWIST1, PSIP1, SRRM2, NADK, EPHX1, PLD3, LSS, ESRP2, MAZ, RAMP1, ZSWIM8, TMEM164, MGLL, NOTCH1, GBE1, MMP1,
STK26, GGA1, TYR, SMARCA4, ZWINT, MCOLN1, DCXR, LRRC15, HAL, ZBTB18, ARNT2, SPRY2, CDC7, RACGAP1, NSMF, HMG20B, FJX1, GREB1, COLEC12, ACP3, ANK2, THY1, DDX3Y, SMYD3, CXCL14,
DENND4B, ITGA4, AEBP1, MAF, KLK2, NEO1, GPNMB, RNASE1, MIOS, SMS, DPT, GNA11, GLS, TBCD, GCN1, IGFBP4, SOAT1, KHK, CXCL9, HTRA1, PCGF2, CHST2, MCM7, FOLH1B, UBE2M,
AP2S1, SEC16A, LIG1, CUTA, CR2, GNG12, ZFP36L1, LDOC1, DENND2B, NSD2, SOCS5, PTP4A3, ITGAM, DNMT1, SLC29A1, SPEN, SUV39H1, LRFN4, PACSIN2, SH3GLB2, NUDCD3, FAM53B

Gene list: PRMT3
protein arginine methyltransferase 3. This gene belongs to the protein arginine methyltransferase (PRMT) family. The encoded enzyme catalyzes the methylation of guanidino nitrogens of arginyl residues of proteins. The enzyme acts on 40S ribosomal protein S2 (rpS2), which is its major in-vivo substrate, and is involved in the proper maturation of the 80S ribosome. Alternative splicing results in multiple transcript variants. [provided by RefSeq, Aug 2013] (NCBI Entrez Gene Database, 10196)
Link: https://ncbi.nlm.nih.gov/gene/10196
